# CYB5D1

Organism: Homo sapiens
Source: Harmonizome dataset LINCS L1000 CMAP CRISPR Knockout Consensus Signatures
Set type: gene perturbation
Association: gene-gene associations by differential expression of gene A following perturbation of gene B
Measurement: gene expression by L1000 assay

cytochrome b5 domain containing 1.  (NCBI Entrez Gene Database, 124637)

Increased expression (250):
IFI27, DNAJA3, IFI44L, TNFSF10, IFIT1, MX1, TACSTD2, ISG15, CYP4B1, IFI44, RSAD2, CXCL10, ANXA3, ATF3, IFIT3, KRT14, KRT7, MX2, OAS2, TRIM22, COG7, IFI6, FABP5, MSMB, HSPB8,
S100A2, CA2, LAMP3, FZD6, EIF5, TFPI, RBMS1, CSTA, CDKN1A, DEFB1, HSP90AA1, STOM, OAS1, HSPA1A, MECOM, GPM6B, ADIRF, HSPD1, MYBPC1, AQP1, LYRM2, PRNP, TCTA, HSPA4L, SCGB2A1,
BST2, LGALS13, CTTN, IRF7, KRT5, ATP6V1D, SELL, NEK7, ATP6V1C1, IRF9, LPAR6, SCEL, KRT17, LEPROT, ARHGEF3, RIGI, LGALS3BP, TNFAIP2, HERC6, IFIH1, FXYD3, RND3, BANK1, CLDN10, TFAP2C,
ASAP1, MARCHF7, SERPINA5, CXCL11, MRS2, DNAJA1, RGCC, EXOC5, FN1, CRYAB, LY6D, KLK6, JPT1, DCLRE1C, PNO1, MCL1, HNMT, BEX3, ARID4A, ATP6V1G1, CFI, CHAC1, CCL20, IL32, MMP10,
GABRP, TM4SF1, CDC42, TRIM38, MNAT1, OAS3, NFKBIA, KLF6, YIPF6, ADAM10, RASGRP1, NEFH, SP110, IFIT5, ANXA1, KRT6A, MED6, CD69, SPRR1B, OXTR, CXCL13, CYP1A1, RTP4, ZMAT3, ZFYVE21,
SERPINB8, ACTR10, GLTP, USP18, TAP1, CPM, GCH1, MYO1C, RET, REEP5, DUSP11, ISG20, PLSCR1, TPBG, SLC38A2, NPM1, CCR7, ENSA, CD40, XAF1, CFB, TSLIG2, CCNG2, MARCHF5, PSMB8,
COQ10B, SAT1, B3GALNT1, DUSP4, FGF13, RPS6KA3, NPY1R, PSMA3, GTF2B, CD59, IRF1, GATC, ERGIC2, NMD3, MUC16, BIRC3, PEA15, ANOS1, BCAT1, HLA-F, USP15, DDX60, CCL14, MYC, CASP8,
GTF3C3, OASL, FRMD4B, SLPI, STMN2, RDX, TTN, IL1RN, NFATC3, ABLIM1, CAV2, WSB1, MREG, FMO1, MOB4, STC2, RSL1D1, NEU1, HSP90AB1, STAT1, CLIC5, SPON1, CCN2, HTR2B, SAMD9,
OLFML2A, KRT13, NOLC1, BAG3, ARAP2, DDX21, LITAF, ZNF426, HSPA8, CALML5, ANXA2P2, RIPOR2, HBP1, RAB38, ATG5, TSPAN31, CYB5R1, HIPK3, PPP1R15A, SORD, TANK, RIOK3, TNFRSF10B, AP4S1, LY6E,
EIF4G1, LCP1, UPK1B, CCNG1, CST6, EMCN, FLRT3, MYO1B, STK17A, ITIH5, CAV1, ATP6V1B2, GIMAP6, FABP4, TMEM230, SST, RNASET2, STX12, FADD, TRIM14, RABGGTB, GDE1, TBC1D9, VLDLR, ZBED2

Decreased expression (249):
OLFM4, BMP4, REG1A, SPOCK1, RRS1, TFF1, TFF3, SPINK1, LGALS4, DEFA5, MUC2, JCHAIN, TMEM158, MAP7, IGFBP5, NTS, TPSAB1, REG3A, KRT20, PRKCA, TECR, REG1B, CDH17, CLCA1, METRN,
AGR2, DEFA6, LMNB2, NR2F1, TCF4, TNFRSF17, MBOAT7, TLN1, MYH11, GNA11, SPRED2, CTSZ, LEFTY1, CIAO3, MAP3K5, DDAH1, RTN3, PTMS, GOLIM4, TST, SPINK4, TAF15, HEPH, SLC6A8, GALNT10,
FABP1, ATP2A3, E2F2, BNIP3, TNK2, BASP1, SCG5, EFNB2, BGN, TARDBP, DMBT1, PAN2, SREBF2, INTS1, PRODH, EPS8L3, DACH1, CA12, SI, RRBP1, RNASE2, CLIP3, PDGFRA, MYBL1, ACSL5,
UGT2B17, FST, CNN1, SLC38A10, SNCA, DPEP1, AREG, MUC13, SCD, NUDT11, PFKL, POU2AF1, LSS, GOLGA8A, PRRC2A, STC1, ENO2, CLC, ZNF580, RERE, TGFB1, CDK5RAP3, PLOD2, TM4SF20, CBX5,
PLCB3, SLC3A1, RNF43, CLTB, DGAT1, GUCA2A, FABP6, EFHD2, GFAP, ALDOB, PDE9A, CCNI, IPO9, HOOK2, ZBTB18, AKR7A3, TTC3, LTBP4, LGR5, MZB1, TRPM4, PRG2, VIL1, SLC7A8, HNRNPA0,
DGKZ, CDX1, MAN1A2, PIK3R1, SRC, MPRIP, ADM, SORBS1, ATP5F1D, FADS1, HS2ST1, FBN2, CXXC1, POLD2, PDCD4, SRPX, ASPN, GREM1, TPM2, PMP22, TPI1, CREB3L2, ADCY1, LSM5, MYO1A,
KIF1B, ELN, GALNT2, PTCH1, AKR7A2, MAOA, SMTN, EPN2, KIAA0930, MGAM, PRUNE2, COL9A2, FSD1, SRGN, PSRC1, IL2RG, FOXM1, COL5A2, APOA4, AMH, SLC37A4, ARHGAP33, CDA, FBXL7, CDHR5,
ALDH2, PLN, CAMK2N1, RAB26, ZMIZ1, IPO13, TNC, WDTC1, MMP3, MINK1, CCNF, DVL3, DACT1, ADAM9, LTBP1, TMEM106C, ASPH, NCAM1, ABHD6, MAZ, ITGA5, SMARCB1, MAGEF1, PRPF8, THOC6,
CALML4, SCAMP4, CLIP2, CD209, CXCL5, NT5DC2, ARHGEF40, DHRS11, SNRNP70, ABHD2, PTPRD, OGDH, USH1C, ADD3, GGCT, HNRNPL, DDX11, HCFC1, TCEA2, FASN, MLEC, CST7, ABCC3, DGS2, DEPTOR,
TMEM132A, NUDT1, ITGB4, NDUFS7, MAGEA3, WDR7, HLA-DQA1, SLC26A6, NCOA1, CPSF4, UAP1, SPINK2, PCP4, DPM3, PCCA, NCAPD2, ENTPD6, ZCCHC24, TTC38, GPX2, MMP9, RANGAP1, APOD, XYLT1

Link: https://ncbi.nlm.nih.gov/gene/124637
